Gene set: CRCGN010_HEPG2_24H:C17
Species: Homo sapiens
Database: Harmonizome dataset Carcinogenome Chemical Perturbation Carcinogenicity Signatures
Description: methylethylketoxime 2.48 um perturbation at 24 h in HEPG2 (Carcinogenome)
Set type: small molecule perturbation
Association: gene-small molecule perturbation associations by differential expression of gene following small molecule perturbation
Measurement: gene expression by L1000 assay

Increased expression (110):
- ADRB2 (adrenoceptor beta 2)
- MAP7 (microtubule associated protein 7)
- MAMLD1 (mastermind like domain containing 1)
- ADGRE5 (adhesion G protein-coupled receptor E5)
- PPARG (peroxisome proliferator activated receptor gamma)
- CCDC92 (coiled-coil domain containing 92)
- HERC6 (HECT and RLD domain containing E3 ubiquitin protein ligase family member 6)
- IKBKE (inhibitor of nuclear factor kappa B kinase subunit epsilon)
- NANOS3 (nanos C2HC-type zinc finger 3)
- ABCC5 (ATP binding cassette subfamily C member 5)
- RELB (RELB proto-oncogene, NF-kB subunit)
- PLSCR1 (phospholipid scramblase 1)
- DENND2D (DENN domain containing 2D)
- RPP38 (ribonuclease P/MRP subunit p38)
- STK10 (serine/threonine kinase 10)
- RAB21 (RAB21, member RAS oncogene family)
- SH3D19 (SH3 domain containing 19)
- SATB1 (SATB homeobox 1)
- PRKX (protein kinase cAMP-dependent X-linked catalytic subunit)
- FAM20B (FAM20B glycosaminoglycan xylosylkinase)
- SQOR (sulfide quinone oxidoreductase)
- GPER1 (G protein-coupled estrogen receptor 1)
- SUV39H1 (SUV39H1 histone lysine methyltransferase)
- CRTAP (cartilage associated protein)
- ARHGAP1 (Rho GTPase activating protein 1)
- IDE (insulin degrading enzyme)
- EML3 (EMAP like 3)
- WDR7 (WD repeat domain 7)
- MTERF3 (mitochondrial transcription termination factor 3)
- KIFBP (kinesin family binding protein)
- PLS1 (plastin 1)
- LCN2 (lipocalin 2)
- LSR (lipolysis stimulated lipoprotein receptor)
- HLA-DMA (major histocompatibility complex, class II, DM alpha)
- LOC122526780 (uncharacterized LOC122526780)
- PMAIP1 (phorbol-12-myristate-13-acetate-induced protein 1)
- DYNLT3 (dynein light chain Tctex-type 3)
- KLRC3 (killer cell lectin like receptor C3)
- CEBPD (CCAAT enhancer binding protein delta)
- WFDC1 (WAP four-disulfide core domain 1)
- CHEK2 (checkpoint kinase 2)
- HDGFL3 (HDGF like 3)
- STIMATE (STIM activating enhancer)
- KLRC1 (killer cell lectin like receptor C1)
- RRS1 (regulator of ribosome synthesis 1)
- PRAF2 (PRA1 domain family member 2)
- CTSW (cathepsin W)
- AMHR2 (anti-Mullerian hormone receptor type 2)
- ZNF165 (zinc finger protein 165)
- CBR3 (carbonyl reductase 3)
- SCYL3 (SCY1 like pseudokinase 3)
- LPAR2 (lysophosphatidic acid receptor 2)
- CCDC85B (coiled-coil domain containing 85B)
- CCNH (cyclin H)
- STAU2 (staufen double-stranded RNA binding protein 2)
- PARP8 (poly(ADP-ribose) polymerase family member 8)
- FRAT1 (FRAT regulator of Wnt signaling pathway 1)
- KCNMB4 (potassium calcium-activated channel subfamily M regulatory beta subunit 4)
- FAIM (Fas apoptotic inhibitory molecule)
- KCTD5 (potassium channel tetramerization domain containing 5)
- CORO1A (coronin 1A)
- MAPKAPK5 (MAPK activated protein kinase 5)
- INSL3 (insulin like 3)
- TCFL5 (transcription factor like 5)
- GSTZ1 (glutathione S-transferase zeta 1)
- SLC35C1 (solute carrier family 35 member C1)
- ACKR1 (atypical chemokine receptor 1 (Duffy blood group))
- CCNA1 (cyclin A1)
- RASL12 (RAS like family 12)
- INSIG1 (insulin induced gene 1)
- PLSCR3 (phospholipid scramblase 3)
- KAT6A (lysine acetyltransferase 6A)
- NUDT9 (nudix hydrolase 9)
- LIMS2 (LIM zinc finger domain containing 2)
- RXYLT1 (ribitol xylosyltransferase 1)
- UBFD1 (ubiquitin family domain containing 1)
- DSCC1 (DNA replication and sister chromatid cohesion 1)
- SCRG1 (stimulator of chondrogenesis 1)
- PSMB8 (proteasome 20S subunit beta 8)
- TANC2 (tetratricopeptide repeat, ankyrin repeat and coiled-coil containing 2)
- ITGA9 (integrin subunit alpha 9)
- SPAG1 (sperm associated antigen 1)
- CD247 (CD247 molecule)
- POLG2 (DNA polymerase gamma 2, accessory subunit)
- GPC1 (glypican 1)
- TYW2 (tRNA wybutosine-synthesizing protein 2)
- CDK6 (cyclin dependent kinase 6)
- MBNL2 (muscleblind like splicing regulator 2)
- MXRA7 (matrix remodeling associated 7)
- DNAJB2 (DnaJ heat shock protein family (Hsp40) member B2)
- ENTPD3 (ectonucleoside triphosphate diphosphohydrolase 3)
- SOCS2 (suppressor of cytokine signaling 2)
- ADCYAP1 (adenylate cyclase activating polypeptide 1)
- PIP4K2B (phosphatidylinositol-5-phosphate 4-kinase type 2 beta)
- KIF11 (kinesin family member 11)
- PTK6 (protein tyrosine kinase 6)
- SEL1L3 (SEL1L family member 3)
- ABHD6 (abhydrolase domain containing 6, acylglycerol lipase)
- GATA2 (GATA binding protein 2)
- GRWD1 (glutamate rich WD repeat containing 1)
- MT1M (metallothionein 1M)
- CRISPLD2 (cysteine rich secretory protein LCCL domain containing 2)
- TTC28 (tetratricopeptide repeat domain 28)
- KCTD11 (potassium channel tetramerization domain containing 11)
- TSC22D1 (TSC22 domain family member 1)
- PDYN (prodynorphin)
- S100A1 (S100 calcium binding protein A1)
- DPYSL3 (dihydropyrimidinase like 3)
- TRANK1 (tetratricopeptide repeat and ankyrin repeat containing 1)
- CHRM4 (cholinergic receptor muscarinic 4)

Decreased expression (80):
CDC20, FBXL12, TRIB3, IARS2, TCTN1, OXA1L, YME1L1, MRPS2, NVL, TLR4, GSTM2, PKIG, ZMIZ1, GOLT1B, RPN1, CCDC86, DNAJA3, PCNA, XPO7, RPIA, HMG20B, HERPUD1, LDHD, DSG2, PRCP,
PPP2R3C, CCNB2, DECR1, SLC35F2, RBM15B, ZNF586, PRPF4, TARBP1, CNDP2, BDH1, WASHC4, YTHDF1, DERA, FGFR4, STAT1, ENOPH1, RPS4Y1, DPH2, DDX41, PMPCA, HSD17B8, PEG10, NLRP2B, CCNB1IP1, EIF5,
PLOD3, GNAS, LOC124907782, BLCAP, DEGS1, HP1BP3, SETBP1, CPSF4, LYPLA1, GPC3, KDM1A, CD58, COPS4, FOXO4, DDX3Y, HTATSF1, ECSIT, NAALAD2, GNPAT, AUH, PLEKHJ1, TMEM106C, TYK2, COQ4, SNX11,
RNF11, CDKL3, ERAL1, P3H1, YY1
